# CPC013 A549 6H-prestw-550-10.0

Organism: Homo sapiens
Source: Enrichr library LINCS L1000 Chem Pert
Set type: genes differentially expressed after treatment with a drug or compound
Resource: https://clue.io/

Up-regulated or higher (74):
- AAGAB (alpha and gamma adaptin binding protein)
- ACTL8 (actin like 8)
- ADAM23 (ADAM metallopeptidase domain 23)
- ADCY2 (adenylate cyclase 2)
- ADGRB3 (adhesion G protein-coupled receptor B3)
- AIM2 (absent in melanoma 2)
- AKAP8L (A-kinase anchoring protein 8 like)
- AKT3 (AKT serine/threonine kinase 3)
- ANK2 (ankyrin 2)
- AOAH (acyloxyacyl hydrolase)
- ARL3 (ARF like GTPase 3)
- ATG12 (autophagy related 12)
- ATN1 (atrophin 1)
- ATP2A3 (ATPase sarcoplasmic/endoplasmic reticulum Ca2+ transporting 3)
- ATP6V0C (ATPase H+ transporting V0 subunit c)
- BCL2L10 (BCL2 like 10)
- BIN1 (bridging integrator 1)
- BLOC1S1 (biogenesis of lysosomal organelles complex 1 subunit 1)
- BTBD7 (BTB domain containing 7)
- CALM1 (calmodulin 1)
- CAPN1 (calpain 1)
- CAPNS1 (calpain small subunit 1)
- CASP6 (caspase 6)
- CCL5 (C-C motif chemokine ligand 5)
- CD55 (CD55 molecule (Cromer blood group))
- CDV3 (CDV3 homolog)
- CENPC (centromere protein C)
- CGREF1 (cell growth regulator with EF-hand domain 1)
- CLDN18 (claudin 18)
- CRYGB (crystallin gamma B)
- CRYGC (crystallin gamma C)
- DAP (death associated protein)
- DDR1 (discoidin domain receptor tyrosine kinase 1)
- DENND3 (DENN domain containing 3)
- DENR (density regulated re-initiation and release factor)
- EHD1 (EH domain containing 1)
- EHMT1 (euchromatic histone lysine methyltransferase 1)
- EML3 (EMAP like 3)
- EPHB1 (EPH receptor B1)
- ERAP1 (endoplasmic reticulum aminopeptidase 1)
- ESRRA (estrogen related receptor alpha)
- ESYT1 (extended synaptotagmin 1)
- ETAA1 (ETAA1 activator of ATR kinase)
- FH (fumarate hydratase)
- FMO2 (flavin containing dimethylaniline monoxygenase 2)
- FUBP1 (far upstream element binding protein 1)
- GABRR2 (gamma-aminobutyric acid type A receptor subunit rho2)
- GCAT (glycine C-acetyltransferase)
- GNA11 (G protein subunit alpha 11)
- GOLGA2 (golgin A2)
- GYS1 (glycogen synthase 1)
- H4C4 (H4 clustered histone 4)
- HESX1 (HESX homeobox 1)
- HNRNPH2 (heterogeneous nuclear ribonucleoprotein H2)
- HSPA1A (heat shock protein family A (Hsp70) member 1A)
- HSPH1 (heat shock protein family H (Hsp110) member 1)
- IGHM (immunoglobulin heavy constant mu)
- IPO13 (importin 13)
- MAN2B1 (mannosidase alpha class 2B member 1)
- MAST2 (microtubule associated serine/threonine kinase 2)
- MELK (maternal embryonic leucine zipper kinase)
- PTK2B (protein tyrosine kinase 2 beta)
- RAI14 (retinoic acid induced 14)
- SASH3 (SAM and SH3 domain containing 3)
- SCARB1 (scavenger receptor class B member 1)
- SFN (stratifin)
- SLC25A46 (solute carrier family 25 member 46)
- TMED10 (transmembrane p24 trafficking protein 10)
- TMEM255A (transmembrane protein 255A)
- TNFRSF4 (TNF receptor superfamily member 4)
- UFM1 (ubiquitin fold modifier 1)
- USP6NL (USP6 N-terminal like)
- ZNF287 (zinc finger protein 287)
- ZNHIT6 (zinc finger HIT-type containing 6)

Down-regulated or lower (84):
RRAGA, IBTK, IDH3B, TM4SF1, CXCR5, PPFIBP2, SHTN1, PPIA, BTF3P11, C1orf56, LRRC41, DTNA, PGRMC1, IFNA2, LMX1B, ATOSB, CCT8, SYNRG, NRP1, ATAD2, RASGRF1, DDX27, KCNA6, AGK, DNASE1L1,
IGFBP2, CDC42, LPCAT4, IGFBP1, ARL2BP, CXCL2, ACSF2, KLHL26, DLEC1, CUL9, LAMB4, KDR, HAVCR1, TMT1A, PTPN22, IER3IP1, MFNG, NCR3, BMAL1, NOL3, RAB3GAP2, COL4A3, KCND3, IMPDH1, ACKR4,
ADCY9, JTB, NBR1, ATF1, ID3, IL22RA1, BCAR3, COX7C, NFKBIE, ADARB1, NSUN6, SLC26A1, FBXO21, NR0B1, MEIS3P1, ALOX5AP, NR4A3, SNTB2, PNMA2, SEC61A2, BBS10, DTNB, WDR7, NR0B2, L1CAM,
ARFGEF1, LHCGR, NPM3, PSMD10, RREB1, BIRC5, WASHC3, INPP4A, CTTN
